Set: EPHB4 knockdown 96h HEPG2
Species: Homo sapiens
Database: Enrichr library L1000 Kinase and GPCR Perturbations
Set type: genes differentially expressed after knockdown, knockout, mutation or overexpression of the named gene
Resource: https://clue.io/

Up-regulated or higher (300):
TBR1, TRMT61A, MTNR1B, CAPN11, ALX4, SRF, CACNA1G, CDK3, GCM1, PDIA2, CDX4, TMOD2, SCN8A, RPL23AP53, CFAP410, C22orf31, BMP3, MAGIX, UNC13A, GRIN2B, MYCN, CHD5, OGFR, LINC00474, KCNAB3,
NUFIP1, RXFP3, KIAA1614, SLC4A5, OBSCN, ATOH1, CRTC1, GRK1, TBXA2R, CEACAM4, ZNF460, PCDH11X, CLCN1, MROH7, TNFRSF4, CDK5R1, LHX5, NRL, POU6F1, CD5L, CASP10, VWA7, PCDHA6, CAMK2A, MC3R,
MATN1, MKRN7P, GPR137, TULP1, BOK, ADM2, GRIP1, H2AC15, ADAMTS20, EXTL1, FABP2, OPRK1, SLC18A3, ZNF215, PVT1, ARR3, CSF2, NOL10, OR2B6, EXOG, CYLC1, OSBPL7, SLC22A14, SPAG11A, PDE6A,
GOLGA6A, ECE2, TMEM70, ZNF771, AVPR2, DDX49, LOC100130354, ANO2, PCDHA5, OR7E24, IFNA6, OR7A10, IMPG2, SLC49A3, MPPED1, KIF17, EPHB2, GPR50, WNT6, P2RX6, ZZEF1, DTX3, C14ORF56, ZNF174, LINC02249,
KLHL1, LY6G6E, SLC6A5, ERN1, CPLANE2, LOC100129648, NECTIN1, PRO2964, RAB40AL, MGAT5, IGLV6-57, RHO, ANGPT4, SCRT1, MAGEC3, EMX1, TRIM46, CACNA1E, ASIC2, DLGAP2, LRIT1, SAMD4B, COL11A2, ASMTL-AS1, ZNF324B,
DHX34, TRIM10, ELL, KCNJ9, GRIK4, FFAR3, PLEKHH3, CACNA1F, DKFZP434A062, PCDHA10, RIC3, PRKCG, P2RX2, SYT5, GDNF, DDR1-DT, JAK3, RPL18, CRYBA2, FRMPD4, MGAT3, ATF7, HS6ST1, SLC6A7, GAS8-AS1,
LYZL6, SLC5A5, UBE2O, PCDHB1, EPM2A, LOC100130741, PDZD7, OR7E19P, AANAT, GNAT1, PCDHGA11, TAT, GRIN2A, KCNH4, MED25, PDX1, POTEKP, KIF25-AS1, CABP2, MAGEB3, NEURL1, CACNA1B, PRLH, UNC5C, ADAMTS13,
SLC6A2, ZNF668, NENF, CASP2, TPSG1, GDF15, MAU2, TBC1D29P, LRRN2, C2CD2L, PCDHGA3, LZTS1, GRIN1, LOC646934, SLC25A22, CCDC57, DLGAP1, GFOD1, NLE1, AOC4P, FGF8, AGFG2, NEU3, NPHP1, PHAF1,
MMP17, C8ORF60, SIGLEC6, FSCN2, TAF6L, FOXB1, OMP, HYDIN, ZFR2, SPTBN4, IRGC, FAM215A, EPS15L1, PPARD, NPY2R, PPP4R4, DSCR4, GABRQ, CLDN11, TAOK2, CYP2D6, DOT1L, GPR135, GJA8, ZNF343,
DOK3, HCG4B, NFKB2, RLBP1, CRX, CABP1, MAST1, PPFIA2, POU3F3, SHC3, KRT19P2, NEUROD4, ST8SIA3, SEZ6L, CA7, IL36A, IQSEC3, PGK2, GTPBP1, HOXA3, NXPH4, ADGRB3, ADORA1, DGKG, KLF17P1,
LOC440792, PIAS2, ADRA1A, KIF26B, SSTR2, DGCR5, KALRN, LPAL2, TMEM238L, ZNF473, F2RL3, GABRA4, SHH, TIMM8A, SIGLEC7, FOXC2, GPR132, GIPR, CLDN14, MAPK8IP2, LOC100130331, GRIN2C, NOVA2, PDGFB, GEMIN7,
IFNW1, CACNA1I, MLL4, PRMT8, GPR45, TRPV5, PAX3, OR7C1, SACK1E, GALR3, DCAKD, KXD1, MAPK4, PRPH2, HSF4, PPIL2, FRMD1, TSSK2, NOL12, PTPRN, CRYGA, PHF24, HLA-DOA, ARHGDIG, HEYL

Down-regulated or lower (299):
TEX264, NME6, CFAP46, MED8, PLLP, IGH, TEP1, TTC23, ZMYM6, PARG, RPS4X, AKAP6, CCDC30, B4GALT2, DYNC2I1, SGPL1, VPS13D, KRTAP1-3, RPL7A, RPL12, HTT, TARDBP, CHAT, KLHL28, BRAP,
NLRX1, PHF3, EXOC2, TAAR5, SIRT4, STRADA, UNC45A, BRAF, TMEM80, ETAA1, MMS19, QTGAL, RFX7, ZBTB40, RPS13, METTL8, COPB2, RPL30, FGF3, GBF1, PPIA, MIA2, TEX15, ZNF813, ABCD4,
IFNA21, UBE3B, TRMO, PTGFR, ICMT, DHRS7B, SLC7A5, LOC100507619, GOLGA1, AGBL2, PDCL, FGF16, NAGLU, AIFM1, PEX11A, UBC, TPT1, PSMC3IP, STAG2, CEP350, RABEP1, PAPOLB, TEDAR, TTLL4, LRRC40,
OR7A17, ARAP1, TTC21B, UROD, RPL9, CTNNA1, RPS15A, PREX2, ACTN3, ULK4, RPL32, APPBP2, TMEM187, STK16, WAPL, USP22, THAP9, DLX6, RRP1B, GALK2, TES, TNXB, MTF2, WRAP73, BTBD7,
BAZ2B, MSTN, ZKSCAN3, OVOL2, PCYT1B, STAT3, ARPIN, CACNG5, ARMH3, CDKL2, OLAH, GPR157, RALGAPB, RPLP0, RPL27, ITSN1, DDB2, ARL2BP, RPL5, PRCP, JMJD7, ENOX2, RPS27A, POFUT1, CNTLN,
OR1F2P, ZFR, FBXW2, RETREG2, RALGPS1, KHNYN, HADHA, PPP6R3, UGGT1, PSMB5, FAM149B1, METTL5, CNPPD1, ECPAS, GIGYF2, RPLP1, PARN, COASY, SLC2A8, DTNB, TTLL5, EXOSC7, DALRD3, GJB3, FKBP15,
MOSPD2, FMO6P, FAM13C, TOP3A, CPLANE1, BAIAP2L2, MTERF1, KPLCE, TGFBR1, EVC, SLC38A2, RPL39, DUS4L, WDR59, RPP38, ANXA7, AVL9, RPS6KB2, TPD52L2, KDM3B, PHF2, AFTPH, ATF2, RPLP2, AFG3L2,
GAPVD1, WNT3, RC3H2, VAT1, KCNA2, TRAV8-3, HTR1D, ZCWPW1, MAP4, ZHX3, PDS5A, MYO3A, YTHDC2, TMEM11, DDX28, SHPK, USP33, FSTL4, SEC24C, ULK2, STK4, RPL23A, OR10H2, IL21, SLC24A1,
APOL5, MTOR, MKKS, PTGER3, FOXJ2, SURF1, PIN4, CPT2, ENTR1, FAM3A, LPGAT1, POU3F4, IDH1, CUL5, GEMIN8, AKAP10, EEF1G, NRDC, TRPV1, RPS19, NELFB, SPAST, GABRA6, EP400, USP34,
PRMT2, SUPT20H, CASP8, CHRD, NR6A1, RNFT1, PRKAA2, STRN, SLC12A4, GLMN, HMGCL, NSD3, PPIAL4A, SNTB2, PATJ, FCGR1A, RFC1, RPL37, LTN1, ATF7IP, NDUFAF7, FN1, NUDT13, SMARCAL1, RABGAP1,
DLD, DUS2, MRNIP, RCC1L, CBR1, RPS3A, DPY19L1P1, SNX6, DNAJC16, RDH11, NOP14-AS1, LRRC23, ANKZF1, ZKSCAN5, EVI5, SNED1, LOC51145, H6PD, ZNF556, S100G, DRD5, VPS54, ARHGEF12, POMT1, VPS33B,
ZSCAN12, SLC19A4P, RPGR, TSC1, CCZ1, PKD2L2, GPR107, GPR75, ATP11A, GLE1, THADA, ASAP3, RPS23, TTBK2, MUS81, LDLR, HTR6, RPS20, RIPPLY3, IARS2, RPL4, RPS16, PEX1, LARS2
